Set: PUS10
Species: Homo sapiens
Database: Harmonizome dataset LINCS L1000 CMAP CRISPR Knockout Consensus Signatures
Description: pseudouridine synthase 10 (NCBI Entrez Gene Database, 150962)
Link: https://ncbi.nlm.nih.gov/gene/150962
Set type: gene perturbation
Association: gene-gene associations by differential expression of gene A following perturbation of gene B
Measurement: gene expression by L1000 assay

Increased expression (250):
SSBP2, XIC, CA2, SCGB1D2, SCGB2A2, AMDHD2, ISG15, DEFB1, PAK1, TMEM45A, COPS7A, C4BPA, MX1, GNAS, VTCN1, DNAJA3, IFIT1, ALB, FAM3C, PLK1, GNAI1, GBA1LP, FGG, TM4SF4, MT1E,
POU2AF1, ANPEP, MT1H, HAL, ITIH3, ITPRID2, CYP4B1, SERPINH1, MT2A, KLK5, KRT17, MT1X, ITIH1, TFPI, HERPUD1, MSX1, SFTPB, CTSG, LMO2, SMC1A, PLAAT3, CYP1B1, CPS1, MDK, SPRED2,
CXCL14, MSN, IGFBP2, GOLM1, LRRFIP1, CRABP1, MT1HL1, E2F2, FGB, IFI16, PLK2, ABHD3, ANO1, DSG1, FAM110B, ORM1, RAMP1, OXTR, UBE2E3, MT1G, ELK3, IGFBP1, CST6, TRIP6, APOB,
HSPH1, MYO1C, SPON2, SLC43A3, PRAME, TRPM4, GATM, ARG1, SYBU, IFI6, LSM5, RORA, CRABP2, ACTB, AKR1B10, IFI44L, CYB5R2, AADAC, SLC75A1, LY6E, HSD17B2, TXLNA, IGF2BP3, NT5E, ARID4A,
RNF167, RBMS1, CD59, KRT23, FBXW7, CDSN, MAN2A1, NFATC3, EHHADH, HP, LORICRIN, ERGIC2, RFTN1, SPINK5, SST, GRB14, MGLL, IFI27, TNFRSF8, LPIN2, FGA, DCLK1, RAB7A, SH3GLB2, SLBP,
CTSE, TTR, PLAAT4, BBOX1, HERC5, CX3CR1, FOLR1, FIS1, DBN1, SELENOP, OBSL1, FOXG1, ALDH3B2, AHNAK, PCDH9, PUF60, APCS, UGT2B4, MAGEB2, GPR37, SYNGR3, ZNF281, SERPINA1, IFI44, CFB,
HHEX, EIF5B, VAPA, TSPAN5, GRAMD1C, ADAMTS3, CFH, SERPINA3, CLTB, CRP, GRAMD2B, CLNS1A, DSC1, ARHGAP29, TNFRSF10B, MAGED1, STOM, HSPA4L, CYRIA, SERPINF2, AMBP, ALDOB, UBE2S, IFIT2, FBLN2,
TAC1, GABRP, THOC2, SERPIND1, RRAGA, MT1F, DAXX, ISLR, SPINK1, TGFBI, PPP4R1, PXDN, ETNK1, CTSH, PDLIM2, ARAP2, GLOD4, MAEA, EVA1B, UBA1, LAT2, CYP2C18, ENTREP1, KRT2, ZFP36L1,
PLEKHA5, TNFRSF1A, MS4A1, PLA1A, SLC38A4, FMO5, SCGB2A1, GANAB, CD79A, CD70, ACSL3, FGFR1, FLRT3, ZBTB35, ARPC4, SERPINA4, GLS, MLF2, RAB38, ARL5A, DRAM1, RELB, APOC3, FCGRT, MS4A3,
RGL1, EMP3, HEY2, ARNT2, NFIB, LCE2B, PNMA8A, YBX3, RUNX3, LOXL2, BST2, WDR13, TAGLN2, HMOX1, MAOB, BLNK, TP53BP2, EIF6, HABP2, SH3BGRL, KRT16, BOP1, NPY1R, KRT1, PRKAR1A

Decreased expression (250):
MAP7, S100A8, PLA2G2A, RPS4Y1, RRS1, MMP12, LXN, LYZ, EIF1AY, GUSBP3, COG7, WDR7, RARRES1, PTGER4, TIMP3, LCN2, KDM5D, MAL, FHL1, PLN, CEACAM5, SLC27A2, EPCAM, PRUNE2, SLC26A2,
CADM1, ATP8B1, SFRP4, HS2ST1, WFDC1, CEMIP, ERAP2, CD2, SVIL, LPAR6, ACTG2, NOX1, SORBS1, GPX2, CXCL11, DHRS2, S100A9, ZNF652, GATA6, CASP10, COQ8A, TFF1, STON1, DES, P3H2,
NPIPB3, CNN1, VIL1, GAPDH, RHOBTB3, CSTA, CHGB, CALB1, EVI2A, FERMT1, COG5, RNF125, LGR5, SCD, CD3D, FYB1, GMDS, NEBL, PTGER2, ESRP1, NRCAM, FAR2, TSPAN12, CD69, SLC14A1,
GZMB, KRT20, ID4, PITPNC1, KRT13, CTSS, TTN, TGFBR2, TCF21, ADARB1, MUC4, ALDH3A2, DAB2, INSM1, SH3YL1, TAGLN, CXCL12, ADAMDEC1, SORT1, NEDD9, ANGPT1, NID2, SLC29A3, PHACTR2, TRH,
PDE4D, MB, CHAC1, C7, ZNF91, CDH17, RNF144A, HOXB13, AOC3, PYCARD, PCSK1, BCL2A1, MAP3K5, SELE, CCR5, CYTIP, ACTA2, TGFBR3, LRRC37A3, LDB3, ECHS1, SULF1, CCNB1, SLC44A4, MYB,
CA8, ZDHHC6, PDZRN3, KLRB1, GIPC2, PCYOX1, ICA1, OSBPL10, DDX3Y, LEFTY1, CDKN2C, SYNE1, USP9Y, DNAJC12, COL1A2, CERT1, GREM1, GPA33, HIP1, TRMT2B, ALDH1A1, CSGALNACT1, SUPT3H, SLC12A2, ITK,
HSPB8, FILIP1L, PCP4, MYH2, HSPB6, EPYC, AKR7A2, ACP3, IL10RB, MGAT4A, NDRG1, CD9, NMRK1, SEMA3C, SERPINB1, SAMHD1, CRTAM, ATP8A1, PDLIM3, PGM3, ATP10B, ZNF721, HSPG2, PRR4, DEPTOR,
SLC38A6, PRR11, CKM, ABHD11, ACTA1, RCBTB2, ID1, DCN, FBLN1, SLN, STATH, HS3ST3A1, CD96, ADM, PLCB4, KDELR3, DACH1, FCGBP, S100P, GRHL2, PCTP, CTSZ, TFEC, ACKR3, TMPRSS2,
DLK1, COL6A3, COLEC12, TADA2A, GNG4, LCK, MGST2, CEACAM1, ACSM3, RMND1, ZNF160, PIK3CB, GALNT3, ARHGEF28, KAZN, KLF9, SPINT2, TMEM47, GRK5, B3GNT2, ITGAE, PIGP, MYOT, MYCN, ZNF665,
MUC2, TMEM158, FN1, TNNC2, PGAM1, LEPROTL1, SPOCK2, CXADR, CHKB, CDH1, FABP4, TEK, GIMAP6, FAM107A, SOD2, HPGDS, CD48, CLDN3, MID1, PIP5K1B, MYH11, H2AC25, SPATS2, BPHL, JAM3
